Organism: Homo sapiens
Source: Enrichr library LINCS L1000 Chem Pert
Set type: genes differentially expressed after treatment with a drug or compound
Resource: https://clue.io/

Up-regulated or higher (91):
ACAT2, ACSBG1, ADIPOR1, AFF1, AGPAT4, AHCYL2, ALAS1, ANKRA2, AP1S1, AP4E1, ARHGAP29, ARHGAP33, ARHGDIA, ARHGEF18, ARID1A, ARL4C, ASB4, ATN1, ATP6V0A2, AZGP1, BAIAP2, BCAP29, BEST2, BHMT2, BRCA2,
BUB1, C1QA, C9ORF38, CA5BP1, CAPN6, CAPN9, CCNA2, CD320, CD4, CDC25A, CDK10, CDKN2A, CDS2, CDYL, CIB2, CINP, CNOT4, CREB3L1, CTSS, DCTN5, ELAVL4, ENOX2, EPS8L1, ERBB3, ERI3,
EVL, FAXDC2, FLNA, FLT1, FNDC3B, GHR, GNB5, GPR153, GYPA, H1-10, HAB1, HCG4B, HNF1A, HNRNPL, HRH4, ITGA4, KLHL35, MAP3K4, MINDY1, NOL3, NOTCH1, PIK3R3, PKIG, PLEKHM1, PMVK,
PRAMEF11, PROS1, PTBP2, RAB3GAP2, RIPOR1, RSU1, SLC5A6, STUM, TCF20, TCP10L3, TLE1, TMEM131L, TMEM259, TOR1A, ZNF586, ZNF862

Down-regulated or lower (166):
ACOT7, ACTL7A, ACTN4, ADA, ADAMTS8, ADD3, AGFG2, AKAP13, AKR1C1, AKT3, AKTIP, ALDH9A1, ALMS1, AMOT, AMPD1, ANXA11, APBB2, APC2, APEH, ARHGEF7, ARIH2, ARL4A, ASAP2, ASCL1, ASGR1,
ATP2A2, ATP5PD, ATP6V1E1, ATP8A1, B3GALT1, B3GNT3, BCR, BLK, BMAL1, BNC2, C6orf62, CACFD1, CALY, CAND1, CAND2, CASKIN2, CBFA2T2, CCL5, CD40, CD47, CDHR1, CDK1, CEBPE, CENPN, CEP97,
CFLAR, CHD7, CHRNA4, CLCNKB, CLN3, CNPY2, COA1, COMT, COQ8A, CRB1, CSPG5, DEGS1, DGCR6L, DHX30, DNASE2, DPF2, DPYSL4, DUSP10, DUSP11, DUSP4, DVL2, EDN1, EFEMP2, EHMT1, EIF3A,
EMX1, EP300, EPRS1, ERC2, ERGIC3, ERLIN1, EYA2, FEV, FOSL1, FTSJ1, FZD1, GFAP, GM2A, GNG5, HAX1, HBB, HDC, HLA-DMA, HNRNPA3, IER3IP1, IFNW1, IFT81, IGFALS, IKBKB, IPO7,
JPT2, KAZN, KCND3, KCNG1, KCTD12, KDR, KIF17, KIF5B, KIR3DX1, KNL1, KPNA3, KYAT3, LAIR1, LDLR, LHFPL6, LINC01565, LOC100507619, LRCH1, LYRM1, MAGOHB, MFNG, MISP, MNAT1, MSH6, MTA2,
MYO1F, NAV2, NPM1, NPM3, NRG1, NRP2, NUP133, PCDH1, PDPK1, PHC1, PIGB, PLXNA1, POP4, PPP1R14B, PPP1R17, PTPN22, RAB21, RASGRP2, RGS7, RPAP1, RPL18, RRN3, SEC22B, SHB, SIKE1,
SLC22A1, SLC3A2, SMNDC1, SPAG1, SRC, SSTR3, STAT5B, SYNGR3, TGFB1, TMEM267, TOP2A, TP53, TUBB6, USP14, VPS26C, ZDHHC6

Gene set: CPC014 PHH 24H-km 00927-10.0
